Organism: Homo sapiens
Source: Enrichr library RNAseq Automatic GEO Signatures Human
Set type: genes differentially expressed between conditions of a GEO RNA-seq study

Up-regulated or higher (250):
ABCA1, ABCG4, AC018641.7, ACTA2, ADAMTS7, AGMO, AIF1L, AIFM3, AL078584.1, AL513122.2, AMACR, APBA2, APOL1, ARHGAP28, ARL2-SNX15, ATP1A2, B4GALNT3, BCHE, BCL6, BMP7, BTNL9, C1orf167, C1QL4, CAPN5, CCDC3,
CCDC85A, CCR5, CCR9, CD33, CD86, CDC14B, CFB, CFI, CH17-270A2.2, CKMT1A, CLIC2, COL1A1, COP1, COX6B2, CPNE4, CRABP2, CREB3L3, CRIP3, CSF1R, CTD-2207O23.12, CTD-3074O7.11, CXCL16, CXCR5, CYP26A1, CYP4F29P,
DAPK2, DCLK1, DDR1, DEPP1, DIXDC1, DLG2, DNAJC22, EIF1AXP1, EIF4EP2, ELF3, ELOVL3, ENTREP2, EPAS1, EPB41L4B, EPHA1, EPSTI1, ERBB3, ESAM, FAAH2, FAM174B, FAS, FCRL2, FGFR3, FKBP9, FLNB,
FZD4, GAPDHP72, GATM, GBP2, GCSAM, GJA3, GPM6A, GRAMD1B, GXYLT2, HBA1, HBE1, HBG2, HGF, HLA-DOA, HPCAL4, HSPA2, ICAM1, IGFBP4, IGKV3OR2-268, IGSF3, IL15, IL32, IL7, INKA1, INPP4B,
KBTBD3, KCNIP3, KCNMB4, KIAA1755, KSR1, LAMP3, LAPTM4B, LARP6, LDLRAD2, LDLRAD3, LGALS9, LHFPL6, LOXL2, LRRC4B, LTB, LY96, LZTFL1, MAGEA2B, MAP7, MATN2, MCTP2, MPP1, MPP3, MSRB3, MST1L,
MT1F, MTURN, MYCL, MYL9, MYT1, NACAD, NELL1, NFKBIA, NHSL3, NLGN3, NLRP1, NTRK1, NYNRIN, OAS1, OLFML2A, OLFML2B, PAG1, PAK6, PAPLN, PCDH7, PDGFRB, PDGFRL, PHC1, PHLDB1, PHOSPHO1,
PKIG, PLAU, PLXNB3, PPIAP14, PRAME, PRAMEF11, PRAMEF14, PRAMEF15, PRAMEF2, PRAMEF4, PRAMEF5, PRAMEF8, PROSER2, PRRT1, PRSS12, PTGES, PTGES3L-AARSD1, PTGS1, PTK7, PTMAP2, RAB4B-EGLN2, RASGRP1, RASSF2, RASSF4, RCAN2,
RET, RGMA, RGS2, RHOBTB1, RIMBP3B, RP11-1084J3.3, RP11-12J10.3, RP11-234A1.1, RP11-543E8.2, RP11-552F3.12, RP11-759L5.2, RP11-96O20.4, RP3-468K18.7, RP5-1022E24.6, RP5-864K19.6, RPL14P1, SAMD4A, SCIN, SCN4B, SDC3, SDC4, SEC14L2, SEMA4F, SEMA6A, SEMA6C,
SERINC2, SERPINA1, SERPINB6, SERPINB9, SH3GL3, SIGLEC10, SIRPG, SLC25A48, SLC26A1, SLC6A20, SLCO5A1, SMPDL3B, SOCS3, SORBS1, SPMIP8, SPSB1, SRRM3, STRA6, STXBP1, SYNM, SYT11, TBC1D26, TBC1D8, TEAD2, TGM2,
THSD1, TIMD4, TLN2, TLX2, TMEM132B, TMEM37, TMPRSS13, TNFRSF13B, TNFRSF21, TNS3, TOX, TP53INP1, TRAF3IP2, TRIM6, TSPAN12, TSPAN13, TSPAN15, TUSC3, UBBP4, UPK3B, VEGFC, VWA5A, XXBAC-BPG246D15.9, YAP1, YPEL4

Down-regulated or lower (250):
AARS1, ABC13-47488600E17.1, AC005943.2, AC009336.19, AC068533.7, AC138969.4, AC243587.1, ADPGK, ALDH1L2, ALG1, ANKRD37, ANKRD45, AP000295.9, APOBR, ARHGAP17, ARSB, ASNS, ATAD3B, AVEN, AVPR2, BCAT1, BCL6B, BEND3P3, BIN2, BTK,
C5, C6orf132, C8orf44-SGK3, CA9, CACNB4, CAD, CADPS2, CAMK1D, CARD9, CARNS1, CBX5, CCDC144BP, CCL5, CCT6B, CDRT4, CELF6, CHCHD3, CHODL, CKM, CLEC9A, CLN6, CMB9-22P13.1, CMTM1, CNNM1, COG8,
COL4A3, CPNE7, CREBBP, CTD-2132N18.3, CTD-2370N5.3, CTD-2554C21.2, CTH, CYP4V2, DADB-127H9.10, DAMA-236L13.20, DCAF4L1, DCTPP1, DDI2, DDN, DDTL, DDX49, DNAJA3, DNASE1, DUSP4, DYNLL1, E2F4, EARS2, EIF3C, ENO1P2, ERC1,
FAM151B, FAM86HP, FBN2, FKBP11, GADL1, GARS1, GINS2, GNG4, GPR68, GPRC5D, GPT2, GRB10, GREB1, GRIN3A, GRIP1, GTF2IRD2, GUCY1A2, GZMB, HDIP1, HK2, HMGN2P5, HNRNPA1L3, HNRNPLP1, HRH2, HS3ST1,
HSPA8P5, IGF2R, IGLJ1, IPMK, IRAK3, ISCA1P4, JCHAIN, KARS1, KCNE3, KCNK12, KDM3A, KIF26B, KMT2D, LAMB3, LDHA, LL22NC03-24A12.9, LOC102724560, LSM12P1, MARS1, MID1, MPO, MSRB1, MTHFD1L, NBPF6, NDUFAB1,
NDUFC2-KCTD14, NFAT5, NFATC2IP, NIBAN1, NME1, NOMO1, NOMO3, NOTCH3, NPIPB7, NRN1, NSG2, ODC1, P4HA1, PALM2AKAP2, PAPSS2, PAX5, PDK1, PDPK2P, PDPR, PFAS, PGP, PHKA1P1, PMS2P10, PODXL2, POLR2J2,
POPDC2, PPARGC1A, PPM1E, PPM1H, PPP1R14BP3, PRDM7, PRG2, PRKAR1B, PRPF19, PSAT1, PSPH, PTGS2, PTPN7, RANBP1, RARA, RBFOX2, RBM3, RP11-113K21.3, RP11-1212A22.1, RP11-166B2.1, RP11-201K10.3, RP11-244H3.4, RP11-26J3.4, RP11-291L22.9, RP11-403I13.4,
RP11-432B6.3, RP11-529K1.3, RP11-561B11.2, RP11-574F21.3, RP11-603J24.9, RP11-73M18.2, RP11-903H12.5, RP13-582O9.6, RPL21P75, RPSAP70, SEC11C, SESN2, SETD1A, SF3B3, SFXN4, SLAMF7, SLC12A8, SLC19A1, SLC23A3, SLC2A1, SLC38A5, SLC43A3, SLC6A9, SLC71A3P, SLC7A1,
SLC7A11, SLC7A5, SMG1P4, SNAPC1, SPATA22, SPNS2, SPRN, SRCAP, SRM, STC2, SULT1A4, TCHH, TENT5A, TFAP4, TMEM198, TMEM200A, TMEM229A, TMTC1, TNC, TNFRSF17, TNFSF4, TOMM40, TOX2, TPI1P1, TRPM8,
TSEN15, TUBA3D, TUBE1, TULP2, TXNIP, UBFD1, UBXN10, UNC13A, VEGFA, VTI1A, VWCE, WARS1, WEE2, WWC3, XPO6, XYLT1, ZBTB45P1, ZBTB7C, ZMIZ1, ZNF205, ZNF280C, ZNF462, ZNF782, ZNF83, ZNG1F

Gene list: Rfwd2 Oe Wt Myeloma GSE149292 1
Study: GSE149292
